Organism: Homo sapiens
Source: Harmonizome dataset CM4AI KOLF21J CRISPRi Gene Perturbation Atlas
Set type: gene perturbation
Association: gene-gene perturbation associations by differential expression of gene A following perturbation of gene B
Measurement: gene expression by RNA-seq

Increased expression (234):
CFAP47, B4GALT4, CLDN14, GDF9, PRSS53, ZNF648, KCND2, GZMM, ABCB1, CYP1A2, IL16, TAAR2, ACRBP, OR52A5, DNASE1L2, VWA3A, TEX53, MMP28, PANX3, VWA3B, RAET1E, NYX, EDN3, NANOS2, MPEG1,
ROBO4, USP29, SLC35D3, LIPK, RLBP1, ELAVL4, NCBP2L, TMPRSS11F, HLX, CFAP74, ALB, CEMP1, SCO2, PGBDF, PTGER4, TDRD9, TMEM217, MEIKIN, NEUROG2, COPZ2, GNG13, WNT8B, TMEM200C, DIO3, TNFRSF4,
CYP4F12, OSGIN1, AFM, GSTM5, TMEM100, GJB1, ASB17, TNFSF10, GPR26, GIMAP4, POSTN, MPL, LOC124905976, ABCC12, IMPG2, CLEC6A, CCDC42, LTF, OR13H1, DERPC, ROPN1, LRRC73, OR6F1, ELOVL3, ERVW-1,
LOC124906892, CIMAP1B, CFAP299, CFAP206, GARIN1A, DUSP29, RTL5, RTL9, CCN6, PABPC1L2B, PTH, PGA3, ZIC4, MSX2, CATSPER3, CCR4, CKM, IL31RA, CCR6, NXPE2, IFIT2, TLR4, BHLHA9, MIP, ADIG,
UTS2, PGLYRP2, S100B, CDKN2C, PRR4, INSRR, TBX5, ZAN, PRB4, RRH, CRHBP, ERICH6, TCEA3, CLIC3, PRSS33, LY9, YTHDF2, APOD, APOH, ZNF541, LRRC32, CLEC7A, GBA3, PLA2G4D, ZMYND10,
TSPAN32, CTSW, NTN5, SRD5A2, GFRAL, HUS1B, CDH10, VWA7, WFDC6, C2orf66, PPP1R14C, GCNT3, CYP1A1, SMIM23, PGS1, RSPH10B2, UBQLN3, CHRNA6, HCRT, ITGB7, CST4, TPPP3, AGR2, NLRP9, XCR1,
KCNK15, ICAM2, NEUROD4, PSG6, CLEC1A, C1orf105, TPH1, METTL21C, EMCN, INSL4, SERPINB7, PRDM8, ADCYAP1, ACY3, DSPP, SDSL, NUTM2B, CA5A, TEX29, STMND1, RTN4RL1, ANKRD2, TBC1D21, TMIGD3, LHX2,
FAM120C, NPAS4, TRMT1L, NKAIN2, PRAM1, PRTN3, TRPT1, DIAPH1, SPI1, ACTL10, ANP32E, HS1BP3, MUC1, TINCR, ODAD1, PWWP3B, RHBDD3, BMP6, TACR3, AP3S2, HPGD, C17orf100, CHTOP, NPAT, LCN2,
SLC22A3, DEFB131B, THAP10, ZSWIM1, AIFM1, FKBP5, KLHL27, ARAP2, PXK, PACS2, PCSK1, IARS1, SF3B1, EIF2S1, PCDHA10, AHRR, FPGS, MYL9, BTN2A1, ZNF738, SLIT1, PTPRF, STAT5A, GRB2, EMC2,
LONRF1, MRPL27, TSTD1, WSCD2, EEF2K, PMM1, CTBP2, GFM1, FAM13A

Decreased expression (97):
- TMEM225B (transmembrane protein 225B)
- BCAS1 (brain enriched myelin associated protein 1)
- FOXO6 (forkhead box O6)
- NMBR (neuromedin B receptor)
- C9orf85 (chromosome 9 open reading frame 85)
- KCNH3 (potassium voltage-gated channel subfamily H member 3)
- FTSJ3 (FtsJ RNA 2'-O-methyltransferase 3)
- SACK1D (scaffolding CK1 anchoring protein D)
- PTPRQ (protein tyrosine phosphatase receptor type Q)
- PTPRH (protein tyrosine phosphatase receptor type H)
- IL13RA1 (interleukin 13 receptor subunit alpha 1)
- MBOAT4 (membrane bound ghrelin O-acyltransferase MBOAT4)
- MAP1LC3C (microtubule associated protein 1 light chain 3 gamma)
- SLC6A2 (solute carrier family 6 member 2)
- SZT2 (SZT2 subunit of KICSTOR complex)
- THEM5 (thioesterase superfamily member 5)
- SH3GL2 (SH3 domain containing GRB2 like 2, endophilin A1)
- UNC45B (unc-45 myosin chaperone B)
- MFAP4 (microfibril associated protein 4)
- SNAP25 (synaptosome associated protein 25)
- POLH (DNA polymerase eta)
- TOMM6 (translocase of outer mitochondrial membrane 6)
- ZNF467 (zinc finger protein 467)
- EIF3CL (eukaryotic translation initiation factor 3 subunit C like)
- PNLDC1 (PARN like ribonuclease domain containing exonuclease 1)
- LGALS7B (galectin 7B)
- TCTN3 (tectonic family member 3)
- RIPPLY2 (ripply transcriptional repressor 2)
- FBXL22 (F-box and leucine rich repeat protein 22)
- AKNA (AT-hook transcription factor)
- SPMIP9 (sperm microtubule inner protein 9)
- PRDM6 (PR/SET domain 6)
- FRG2C (FSHD region gene 2 family member C)
- LOC114841035 (uncharacterized LOC114841035)
- NT5DC4 (5'-nucleotidase domain containing 4)
- CFAP91 (cilia and flagella associated protein 91)
- CISH (cytokine inducible SH2 containing protein)
- ZNF442 (zinc finger protein 442)
- KLK14 (kallikrein related peptidase 14)
- CSNK1G1 (casein kinase 1 gamma 1)
- OR10AG1 (olfactory receptor family 10 subfamily AG member 1)
- OR9H1 (olfactory receptor family 9 subfamily H member 1 (gene/pseudogene))
- SLC52A1 (solute carrier family 52 member 1)
- ACE2 (angiotensin converting enzyme 2)
- PSKH2 (protein serine kinase H2)
- ABCA9 (ATP binding cassette subfamily A member 9)
- C2CD4D (C2 calcium dependent domain containing 4D)
- ESPNL (espin like)
- GOLGA8R (golgin A8 family member R)
- NUAK1 (NUAK family kinase 1)
- GABRG1 (gamma-aminobutyric acid type A receptor subunit gamma1)
- TMEM179 (transmembrane protein 179)
- ITIH2 (inter-alpha-trypsin inhibitor heavy chain 2)
- SYN3 (synapsin III)
- NUDT17 (nudix hydrolase 17)
- TMIE (transmembrane inner ear)
- MRPL13 (mitochondrial ribosomal protein L13)
- RWDD2A (RWD domain containing 2A)
- GPSM3 (G protein signaling modulator 3)
- ARHGEF9 (Cdc42 guanine nucleotide exchange factor 9)
- OBSL1 (obscurin like cytoskeletal adaptor 1)
- PNMA8B (PNMA family member 8B)
- RIMKLA (ribosomal modification protein rimK like family member A)
- IL23A (interleukin 23 subunit alpha)
- LENG9 (leukocyte receptor cluster member 9)
- SLC17A7 (solute carrier family 17 member 7)
- AP2A1 (adaptor related protein complex 2 subunit alpha 1)
- RUSC1 (RUN and SH3 domain containing 1)
- PCDHA5 (protocadherin alpha 5)
- MKNK1 (MAPK interacting serine/threonine kinase 1)
- ATP5F1E (ATP synthase F1 subunit epsilon)
- GDA (guanine deaminase)
- PLAC8 (placenta associated 8)
- MLH3 (mutL homolog 3)
- PPIL2 (peptidylprolyl isomerase like 2)
- MCTS1 (MCTS1 re-initiation and release factor)
- CEP44 (centrosomal protein 44)
- SERF2 (small EDRK-rich factor 2)
- ACSL6 (acyl-CoA synthetase long chain family member 6)
- ARL14EP (ARF like GTPase 14 effector protein)
- LECT2 (leukocyte cell derived chemotaxin 2)
- C2CD2L (C2CD2 like)
- CSPG4 (chondroitin sulfate proteoglycan 4)
- WDR6 (WD repeat domain 6)
- PLS1 (plastin 1)
- ADCY7 (adenylate cyclase 7)
- ARL10 (ARF like GTPase 10)
- PCBP1 (poly(rC) binding protein 1)
- ZBTB41 (zinc finger and BTB domain containing 41)
- STT3A (STT3 oligosaccharyltransferase complex catalytic subunit A)
- SDHC (succinate dehydrogenase complex subunit C)
- PLCD3 (phospholipase C delta 3)
- KANK4 (KN motif and ankyrin repeat domains 4)
- HOOK3 (hook microtubule tethering protein 3)
- SLC20A1 (solute carrier family 20 member 1)
- SIGIRR (single Ig and TIR domain containing)
- LARP1 (La ribonucleoprotein 1, translational regulator)

Gene set: FAM83D
family with sequence similarity 83, member D.  (NCBI Entrez Gene Database, 81610)
